Set: CPC017 A549 24H-clomid-10.0
Species: Homo sapiens
Database: Enrichr library LINCS L1000 Chem Pert
Set type: genes differentially expressed after treatment with a drug or compound
Resource: https://clue.io/

Up-regulated or higher (110):
ABL1, ADAM20, AKR1C2, ALDH9A1, ALDOA, ALMS1, ALOX5AP, AMT, AMZ2, ANKMY1, AP1S1, APC2, APLNR, APMAP, ARHGAP12, ARHGAP28, ASMT, ATP2B3, ATP9A, BACH2, BATF, BUB1, CA12, CACNA1D, CACYBP,
CASP6, CBFA2T2, CBLL1, CCL5, CCL8, CD33, CDC14B, CDC20, CDC40, CDK2, CDK4, CDS2, CEP68, CFAP45, CHMP2B, CHRDL1, CHRND, CHRNG, CIAPIN1, CIZ1, CLCN7, CLEC1B, CLPX, CLTA, CLU,
COL1A1, CPNE1, CR2, CRBN, CRISP1, CRISP3, CRK, CYB5B, DBI, DCAF6, DDX4, DHRS12, DIPK2B, DLGAP1, DLGAP4, DNAJC9, DNMT3L, DSG2, DTL, EHMT1, ENPP1, ENSA, EP400, EPPK1, EPRS1,
ETS2, FN1, GAR1, GHR, GMNN, GNB5, GNG5, GPATCH1, GPR12, GRAMD2B, HBS1L, HEG1, HLA-DRA, HUS1, IFT122, KAT7, KLHL22, LHFPL6, MAP4K5, MIA2, MSH6, NAXD, NOTCH1, NRF1, NTRK2,
OR10J1, PMAIP1, PRY, PTGER4, RPL39L, TERF2IP, TLR4, TMEM230, TRIM2, VAV3

Down-regulated or lower (36):
CD47 DNMT1 IMPDH1 ZSCAN16 ZSCAN12 REX1BD ZZEF1 PMEPA1 EAPP BBS4 CCNC DUSP4 ZYX CD7 EID1 NPHS1 CCND2 CHML FAT1 BAD CEP85 CHD7 ARFRP1 CCNF SLC35F2
PIGH CYP51A1 ZNF862 IPO9 ST7 LRP10 TAF7L ACTL6B ADCK2 NOP14-AS1 GRK6
